Organism: Homo sapiens
Source: CytoSig, expression response to cytokine treatment

Most responsive genes, best first:
Up: SOCS3, GADD45B, NAMPT, PIM1, STOM, PFKFB3, TIMP1, PAPSS2, CHSY1, PTPN2, CEBPD, C1RL, RGL1, RASSF4, CEMIP, UCP2, GLUL, LAP3, PLTP, VAMP5, ZFP36, CTSL, NPC1, GPR137B, ADA, ITGAV, CHCHD7, PLSCR1, UGCG, MAF, PGS1, RABAC1, FLOT1, DUSP1, MAP3K1, IGFBP4, JUNB, CD44, C1S, CD59, DSE, MVP, DUSP3, FAM89B, YBX3, DICER1, USB1, LYN, TUBA1A, SERPINB1, YIPF1, TSPAN13, ACSL1, CTSB, PXN, VPS9D1, CASP4, PTTG1IP, G0S2, SLC39A8, EHD1, SGPL1, NMRK1, GRINA, DRAM1, MAP3K7CL, R3HDM4, GAS6, NOL3, CTSZ, NABP1, HEG1, MUC1, TPST2, CTDSP2, IER3, UBE2J1, CYBRD1, EGR1, THBS3, PDGFA, MBOAT7, IFNAR1, ZFP36L1, KLF6, ABCA1, TRAM2, AGO4, ARID5B, RAB29, WWC3, SLC50A1, ARHGAP26, CDC42EP4, CIC, CDKN1B, CDC25B, GDI1, PHF21A, IL13RA1, IMPA2, PLIN3, CD47, SLC39A1, CDKN1A, MKNK1, BLVRA, MTSS1, RAB5C, TBC1D22B, SGSH, MNT, RBMS1, IFITM3, RGS2, ADAM9, CBX6, PANX1, NUCB1, TRIP10, DNASE2, PTGER2, SLC35D2, LDHA, NDRG1, VWA5A, FJX1, DPP4, CYP1B1, ARF3, NT5C2, KBTBD2, FOLR2, SLC31A1, DNAJB1, IFNAR2, ATP2B4, HSBP1, MYLIP, CRK, VEGFA, NARF, SLC25A37, EFHD2, RRAS, SPIN1, MAGT1, LRP10, SNTB2, HDAC4, PIM2, GAL3ST4, ARHGEF6, RHOG, ZNF654, PGRMC1, FCHSD2, PTPN1, MAPK3, MCL1, CTNNA1, KAT6A, TUBA1B, UGDH, SLC30A1, NRP1, VPS33B, DDIT4, IER2, SPHK1, MSRB2, FERMT2, NDST2, APPL2, IDI1, BCL2L1, STK10, KLF3, LZTR1, RNF141, MPP5, HPS5, SLC38A7, SUSD6, FPGS, ATP6V0A1, ZNF200, BCKDK, MED25, ZNF22, STX12, RGS16, TNFAIP8, TNIP2, ZEB2, NCOA1, SLC11A2, ZNF426, SERPINH1, LPCAT3, RELA, ZNF264, PLP2, NAA60, IRAK4, STK3, BLVRB, N4BP2L1, TSPAN31, ZFYVE26, DCTN4, MFF, IQGAP1, PIGA, VCPIP1, COLGALT1, MPP1, KDSR, DOK3, CLIC1, PLXNA1, LMNA, ENC1, RALGPS2, RASA2, RALA, WDFY3, SELPLG, PLAGL2, PLEKHM1, HIVEP2, KIF3B, PJA2, METTL7A, LITAF, ELL3, FLOT2, SLC25A28, RRBP1, TBC1D15, ETS1, B4GALT1
Down: IFIT3, AKR1C3, LY6E, MAP4K3, CD9, ADORA2B, FH, PBX3, PHLDA1, IFIT2, TNFAIP3, FAH, GGH, ZFP36L2, CDKN3, PTTG1, SLC25A40, CKS2, TEX2, MRTO4, CHST7, QPCT, NSA2, TOB1, FAM111A, UXS1, RAI14, CMC2, RMDN3, FDX1, MRPS30, SOWAHC, CTDSPL, SLC44A1, TOMM40, ECHS1, DECR1, EXTL2, ARHGAP10, MRPL17, HMGCR, GADD45G, FAIM, NDUFAF4, TRIM5, CD58, CKS1B, MAK16, AVPI1, GEM, HMG20B, ADK, XYLT1, CCNB1, PCCB, CYB5A, ABCE1, HK2, ISOC1, SF3A3, SLC16A1, CCNB2, C2CD5, SLC29A3, PRC1, NUSAP1, BID, SMC2, MPHOSPH6, DIMT1, SRSF7, OPN3, BTN3A2, TMEM38B, GAR1, CIR1, SRPRB, BCAR3, TFDP1, ZNF281, AKR7A2, FBXO5, TXNRD1, HMGB2, PAK1IP1, MCM3, ATP1B1, LPXN, CENPN, MCM7, DUSP10, DLD, GEMIN4, OGT, TBC1D8, HNRNPAB, NOTCH3, NUDT15, SAMM50, ADO, MRPS18B, CDKN2B, COQ2, IFI6, OSGIN2, FAR2, XPOT, ATP6V1H, RAN, PNPO, PAICS, ERMP1, EIF3H, BRIX1, PON2, ELP3, MFSD12, LSM4, SNRNP25, EGR2, ALCAM, AASDHPPT, CEBPZ, S100A4, ABHD2, MTERF3, BCCIP, ACTL6A, ITPR1, MYCBP2, STAT1, DCAF13, NELFCD, ZNF589, HPCAL1, GPD1L, MAT2B, ZWINT, SLC25A5, FXN, PSMB8, LYST, C11orf1, ACADM, HDDC2, POGLUT1, GOT2, COX5B, HADH, C20orf27, RRS1, MCCC1, LRRC8D, MTRR, WDR43, MMD, EIF2AK2, CLN8, RRP15, SH2B3, TFAM, MAP3K4, TOMM34, RCAN3, UAP1, RFC3, DEPDC1, PLXDC2, SNRPG, C1QBP, TAF4B, GTPBP4, SNRPF, MOSPD1, GTF2H3, MRPL39, NUCKS1, MAMLD1, JARID2, PCID2, PFDN2, AGRN, NDUFB6, FYN, DTX4, FOXM1, DAPK1, PTS, SMCHD1, ADSL, CREB3L2, MIEF1, CNIH1, BZW2, MAPKAP1, GPR68, UBA2, WDR12, NDC1, MRPL42, TDRD3, CDCA4, HSPA9, IVD, VWA8, MPHOSPH9, ANP32B, PPP1CC, PSME4, PDE4DIP, NOL11, TFB1M, ABHD10, PALB2, CEBPG, ZNF706, WDHD1, SRBD1, CSTF3, FGFR1, CKAP4, SDHB, HDGF, GLRX2, KIF14, CCT2, PARP4, CEP83, NCK1, MRS2, MRPS35, TMEM123, GADD45A, BARD1, TOMM22, GALNT7, CTSO, CDK14, PHB, TNS1, DUSP5, NDUFB3, LIMK1, VCL, NQO1, SCRN1, CCDC59, HMMR, VDAC3, IMP3, PHB2, URI1, ZSCAN16, EXOSC9, IPO5, SPATA20, SHMT2, DDX28

Cytokine: IL10